# Facilitates Quantitative Sw480 Hpse-Knockdown GSE126504 1

Organism: Homo sapiens
Source: Enrichr library RNAseq Automatic GEO Signatures Human
Set type: genes differentially expressed between conditions of a GEO RNA-seq study

Up-regulated or higher (250):
AADAC, ABCB10, ABCE1, ABHD2, ADAP1, AGL, AGR3, AHNAK2, AKAP12, AKR1B10, AMD1, ANAPC13, ANKRD20A5P, ANTXR2, ANXA10, ANXA5, AP1S3, ARL4C, ARRDC4, ATAD2, ATF5, ATP1B1, B3GNT7, BAG1, BPNT2,
BTC, CAB39, CAMSAP2, CAPN2, CAPRIN2, CARNMT1, CAV1, CAV2, CCDC198, CCNA2, CCNE2, CD55, CD58, CD59, CDC25A, CDK6, CDKN1A, CEACAM5, CEACAM6, CEMIP2, CEP76, CGAS, CHORDC1, CLCF1, CLK1,
COL17A1, CRYBG1, CTBS, CXCL8, CYP1B1, CYP3A7, DACH1, DCBLD2, DDX21, DDX3X, DHRS9, DIMT1, DNAJC2, E2F7, E2F8, ECM1, EEA1, EEIG2, EHD2, EIF1AX, EIF5A2, ELL2, ELOVL1, EMP1, EMP3,
EOGT, EPHB6, ERLIN1, ESYT2, F5, FA2H, FAM111B, FAM135A, FEM1C, FGL2, FOSL1, GLMN, GLS, GNAI1, GPAT3, GPC4, GPCPD1, HAS3, HEPH, HHLA2, HMGA2, HMGCS1, HMGCS2, HOPX, HPGD,
HSD17B2, HSP90AA1, HSPA5, HSPA8, HSPH1, HTR1D, IDI1, IDS, IGSF1, INPP1, ITGA2, ITGA6, ITGAV, ITGB4, ITGB6, ITPRID2, JAG1, KALRN, KCTD12, KITLG, KLF10, KLF4, KLF6, KRT13, KRT20,
LAMA3, LAMB3, LAMC2, LANCL2, LGALS3, LGR5, LRP8, LRRC8B, LRRC8C, MAGI3, MALL, MAPK6, MCL1, MET, MFSD6, MISP, MMP1, MMP10, MMP7, MTSS1, MUC5AC, MYH15, MYO15B, NAA50, NAB1,
NAMPT, NCAPG, NCR3LG1, NEB, NEBL, NEK7, NPNT, NT5E, NUDT4, ODC1, OSBPL3, OTUD4, PAK2, PARM1, PBX3, PCSK5, PDE10A, PDE3B, PDE4D, PDLIM5, PER2, PER3, PERP, PIGW, PITPNB,
PKIB, PLAUR, PLD1, PLK2, PLP2, PNPT1, PODXL, POGLUT3, POLD4, PRKACB, PRSS23, PSME3, PTGS2, RAD51AP1, RASEF, RBMX, RBPMS2, RDH10, REG4, RGS2, RIF1, RP11-468E2.2, RRM2, SACS, SAMD5,
SBDS, SCML1, SDCBP2, SELENOI, SERPINB8, SGMS2, SH3RF1, SLC14A1, SLC16A1, SLC28A3, SLC2A1, SLC2A2, SLC4A7, SPATS2L, SPIN4, SPNS2, SPP1, SPRR1B, SQLE, TASOR2, TAX1BP3, TGFBR2, THEM4, TM4SF1, TM4SF4,
TMED5, TMEM185B, TMEM33, TMEM43, TMEM45B, TMEM64, TNFAIP8, TNFRSF11B, TNFRSF21, TNS4, TSC22D2, TSPAN8, TTR, TXNIP, TYMS, UACA, UBASH3B, UGCG, USP12, USP53, VSIG1, VSIG10L, ZNF367, ZNF800, ZPLD1

Down-regulated or lower (250):
ABCC8, ABCD1, ABCG1, ACSF2, ADD2, ADM2, AFAP1L2, AJUBA, ALDH2, ANAPC11, ANKZF1, ANXA9, ARHGAP8, ARHGEF17, ARHGEF19, ASNS, ASRGL1, ATF4, ATP6V1B1, B3GALT5, BCAS1, BLOC1S5-TXNDC5, BRI3, BTG2, BTN3A1,
BZW1P2, C12orf57, C20orf96, CAPG, CARS1, CAT, CBX2, CCDC69, CD37, CDH24, CELSR2, CFH, COL27A1, COL7A1, COLGALT2, COX6C, CPT1B, CTH, CYB5A, CYP26B1, CYP2B6, DBI, DDIT4, DENND5B, DEPTOR,
DHRS3, DNMT3A, DPEP1, DRAM1, DTX4, ECH1, ECHDC2, EGR1, EHBP1L1, EIF4B, ELF3, EPB41L1, EPHB2, EPN3, ERBB2, ERBB3, ERGIC1, ERN2, ETV4, ETV5, FAM131B, FCGRT, FCHSD1, FLOT1, FOXO4,
FRAT2, GABARAP, GABBR1, GABRP, GALM, GGT1, GM2A, GNL1, GPT2, GRAMD1A, GRB7, GSDMB, GTF2IRD1, HDAC11, HFE, HGD, HIP1, HKDC1, HLA-DMA, HLA-DMB, HMGN5, HOXB6, HOXB8, HSF4, IDH1,
IFITM3, INPP5J, INPPL1, ITM2C, JDP2, KIF12, KIF21B, KIF3C, KIZ, KLC4, KLHL24, KLK6, KREMEN1, LAMB2, LCN2, LGALS1, LMBR1L, LTBP3, MAGED2, MAP4K2, MARS1, MDK, MEX3A, MKNK2, MLXIPL,
MPP2, MUC1, MYB, MYL6B, NDUFB3, NECTIN4, NEDD8, NES, NIPSNAP1, NKD1, NLGN2, NLGN3, NOL4L, NOX1, NR4A1, NUPR1, NYNRIN, ORMDL3, PALM3, PAPSS2, PBX1, PBXIP1, PCK2, PCOLCE, PDCD4,
PDZD7, PGPEP1, PHGDH, PIK3C2B, PITX2, PKN3, PLEKHB1, PLIN4, PMM1, POU2AF3, PPFIA4, PPP1R1B, PRDX5, PRICKLE4, PROM2, PRR15L, PRSS1, PRSS2, PRSS8, PRUNE1, PSAT1, PTK7, PTPN13, QPRT, RAB26,
RAC2, RARG, RBMS2, RFX5, RHOU, RIMS3, RNF24, RORC, RP11-478H13.4, RP11-568K15.1, RPL13A, RPL27, RPL35A, RPL37, RPL37A, RPL39, RPS10-NUDT3, RPS17, RPS2, RPS25, RPS27, RPS29, S100P, SAMD12, SCD,
SEC16B, SELENBP1, SEPTIN6, SERPINA3, SERPINA4, SERPINA5, SERPINA6, SESN2, SH3PXD2A, SH3PXD2B, SHMT2, SLC29A4, SLC2A12, SLC6A9, SMARCD3, SNN, SORBS3, SPINK1, SPINK5, SPIRE2, SREBF1, SSBP3, ST6GAL1, STAG3L5P, STEAP4,
SUOX, SYT7, TCEA3, TEAD2, TGFBI, TJP3, TLE5, TMC8, TMSB10, TMSB4X, TNNT1, TNS1, TP53I11, TRIB3, TRIM2, TRIM31, UQCRH, VAV3, VSIR, VWA2, WBP1, XKRX, ZNF395, ZNF608, ZNF618

Study: GSE126504
